# Rad21 Crypts Min Adenomas GSE59283 3

Organism: Mus musculus
Source: Enrichr library RNAseq Automatic GEO Signatures Mouse
Set type: genes differentially expressed between conditions of a GEO RNA-seq study

Up-regulated or higher (249):
Ppp1r14b, Rpl28, Bysl, Gtf3a, Lbr, Hsp90ab1, Tmem70, Phb2, Gm10163, Rps7, Rpp40, Ptges3, Rps28, Rps13, Bccip, Mrpl38, Ssna1, Gvin1, Rps21, Srm, Nfu1, Dnaja3, Timm23, Rsl24d1, Rnf126,
Gm5641, Lyar, Ybx3, Gpx1, Cdca8, Wdr89, Rps19, Rpl15, Mphosph10, Rps2, Mblac1, H2az1, Frrs1, Nutf2-ps1, Gsdmc, Hes1, Nifk, Polr2d, Rps19bp1, Ears2, Fads1, Mbd3, Mrpl52, Cdk2ap1, Inava,
2310034G01Rik, Rsl1d1, Tmed5, Birc5, Rpl9, Nop16, Ergic1, Impdh2, Rpl35, Gadd45gip1, Gm4724, Ece2, Srd5a2, Uba52, Ppp2r3d, Smo, Pop5, Snrpd2, Ruvbl1, Pdf, Srsf9, C1qbp, Ppih, Rps16-ps2, Mrps22,
Mecr, Snrpf, Ly6e, Eif3f, Rps15, Qtrt1, Cdc25b, Lpin1, Mrps5, Mcat, Hspe1, Acbd6, Ptma, Brix1, Tmem254, Wdr43, Lrfn4, Mrps24, Mettl1, Ruvbl2, Pabpc1, Cebpz, Ube2s, Mgat4b, Smyd5,
Mrps18b, Ctu2, Rnf26, Atp6v0e2, Rcl1, Rpl31, Rnaseh2c, Nfia, Nol8, Ranbp1, Irf2bp2, Trmt11, Zdhhc2, Ppia, Smn1, Rps9, Engase, Rps16, Npm3, Fam107b, Rpl14, Nhp2, Eif5a, Prom1, Rpl11,
Cdx1, Zfp968, Pgam5, Pelp1, Lsm4, Hsf1, Bex3, Dbf4, Pllp, Gm2a, Naa10, Syngr2, Rpl27-ps3, Hnrnpa1, Sfpq, Xtbd1, Rps14, Hmgb1, Hnrnpa0, Eef1g, Mrps2, Pinx1, Slc7a5, Yrdc, Wdr74,
Vars1, Rpl36, R3hdm4, Bcas2, Eif3g, Ssbp4, Noa1, Adi1, Wdr83os, Gtpbp4, Cotl1, Snu13, Ddx54, Nap1l1, Lmcd1, Sdhaf1, Gp1bb, Pdk1, Sms, Marcks, Snrpg, Pank1, Plp2, Zfp966, Hmga1,
Sinhcaf, Rcc1l, Gipc1, Nob1, Anp32b, Fundc2, Rexo2, Pmf1, Ammecr1, Gpatch4, Naa12, Ola1, Timm8a1, Rpl10a, Mrto4, Farsa, Wdr18, Eif3i, Tomm6, Polr3d, Grwd1, Hnrnpab, Lage3, Pwp1, Hacd3,
Mif, Tsfm, Polr2e, Denr, Rnf220, H2ax, Tomm40, Serbp1, Ran, Myc, Pycard, Vegfb, Prmt5, Kcnn4, Hmgn2, Mreg, Naa50, Hr, Eif4a3, Mrps27, Gm9794, Gcg, Pitx1, Gar1, Timm50,
Pals2, Rpl18a, Dtymk, S100a16, Ppan, Phb1, Rpl13a, U2af1, Apobec3, Alyref, Gm8186, Aimp2, Kat2a, Grk6, Tmem11, Rrp9, Mrpl2, Isy1, Rbbp4, Rpl37a, Krtcap3, Timcc, Rplp2, Rplp0

Down-regulated or lower (250):
2010106E10Rik, 2610005L07Rik, 2900026A02Rik, A1cf, Aak1, Abcc2, AC139131.1, Acad11, Acot12, Acot4, Adora2b, Agbl2, Ago3, Ahnak, Akap13, Akap9, Aldh1a7, Als2, Ank3, Ano7, Apob, Apoc3, Arhgap26, Arid3b, Arl5b,
Asah2, AW549877, Baz2b, Bkgd, Bst1, Btg2, Btnl4, Btnl5-ps, Btnl6, Btnl7-ps, Castor2, Cbl, Ccdc186, Cdc14b, Cep120, Ces2a, Chd2, Chd3, Cish, Clca1, Clcn5, Cndp1, Cobl, Cox7a1, Cpeb2,
Cracd, Creb3l2, Crip1, Crot, Scp2, Cyp2b10, Cyp2c55, Cyp2c66, Cyp3a11, Cyp3a25, Ddhd1, Ddhd2, Dennd5b, Depdc7, Dmxl1, Dock5, Dop1b, Dpp4, Dst, Dynlt1-ps1, Dyrk2, Efr3b, Ehhadh, Epb41l3, Epg5,
Exph5, Fam13b, Fer1l6, Fgd4, Fgl2, Fmn1, Fmo5, Ganc, Gdpd2, GM10794, Gm13199, Gm14519, Gm14539, Gm17131, Gm17132, GM21897, Gm42927, Gm43540, Gm4617, Gnpda1, Golga1, Gramd1b, Grip2, Gtpbp2, H2-Q5,
H2-T11-ps, H2-T13, H2-T25, H2-T27, H2-T5, Hdlbp, Heatr5a, Heatr5b, Helz2, Herc1, Hook3, Hycc2, Ifit1bl2, Ifnlr1, Il22ra1, Il33, Iqgap2, Irf9, Jmjd1c, Katnip, Kcnk5, Kdm5c, Khnyn, Kif13b, Mpp1,
Kif21b, Kmt2c, Lap3, Lats2, Lipe, Lmbrd2, Lpin2, Lpp, Lrrc8b, Luzp1, Lysmd3, Mafb, Map3k13, Map3k2, Mgam, Mgam2-ps, Mia2, Mme, Mocs2, Mon2, Mtcp1, Mtmr4, Naip3, Nbeal1, Nbr1,
Nfat5, Nipbl, Nr1d1, Nr3c2, Nr6a1, Oas3, Optn, Osbpl1a, Osbpl3, Osbpl6, Osgin1, Palld, Parp14, Parp4, Pck1, Pdzk1, Pepd, Pfkfb2, Phc3, Phlpp2, Plekhf1, Plpp1, Podn, Ppargc1a, Prr15,
Ptprh, Rab11fip3, Rab11fip4, Ralgps1, Rdh9, Rec8, Rhebl1, Rigi, Zfp36, Rock2, Rpl38-ps2, Rsrp1, Samd9l, Samhd1, Sec14l2, Sec16b, Sectm1b, Sema6a, Slc10a5, Slc12a6, Slc25a34, Slc25a36, Slc2a2, Slc2a9, Slc46a3,
Slc5a12, Slc5a9, Slc7a7, Smlr1, Snap29, Sox6, Stat2, Ston2, Svil, Swt1, Sytl2, Tango2, Tbc1d24, Tbc1d8b, Tbk1, Tdrd7, Tent5a, Themis3, Tmem236, Tmem245, Tmem72, Tmem86b, Tnks, Trim12a, Trim12c,
Trim25, Trim30d, Trim34a, Trim38, Trim56, Trip11, Tspan5, Ttc39c, Tubal3, Ube2l6, Ubn2, Ubxn2a, Unc93a, Unc93a2, Usp35, Vil1, Vps13d, Zfp169, Zfp445, Zfp597, Zfp747, Zg16, Znfx1, Zyg11a, Zzef1

Study: GSE59283
